Organism: Homo sapiens
Source: PTMsigDB
Category: sites that change under a drug in P100 assays

Proteins with sites that go up (94):
- FLNA (filamin A): S2414 up
- KLC4 (kinesin light chain 4): S554 up
- MVB12A (multivesicular body subunit 12A): S175 up
- PPHLN1 (periphilin 1): S92 up
- SREK1 (splicing regulatory glutamic acid and lysine rich protein 1): T363 up
- DSTN (destrin, actin depolymerizing factor): S3 up
- NFATC2 (nuclear factor of activated T cells 2): S110 up
- HNRNPM (heterogeneous nuclear ribonucleoprotein M): S701 up
- BBX (BBX high mobility group box domain containing): S844 up
- EBAG9 (estrogen receptor binding site associated antigen 9): S36 up
- MAP7D1 (MAP7 domain containing 1): S399 up
- DNAJC5 (DnaJ heat shock protein family (Hsp40) member C5): S10 up
- HIRIP3 (HIRA interacting protein 3): S530 up
- SAFB2 (scaffold attachment factor B2): S444 up
- AKIRIN2 (akirin 2): S21 up
- MYO18B (myosin XVIIIB): S2495 up
- SMARCA5 (SNF2 related chromatin remodeling ATPase 5): S116 up
- GART (phosphoribosylglycinamide formyltransferase, phosphoribosylglycinamide synthetase, phosphoribosylaminoimidazole synthetase): S796 up
- MTFR1L (mitochondrial fission regulator 1 like): S238 up
- EDC4 (enhancer of mRNA decapping 4): S844 up
- TOP2B (DNA topoisomerase II beta): S1522 up; S1524 up
- MYL6 (myosin light chain 6): S57 up
- ZNF24 (zinc finger protein 24): S274 up
- RICTOR (RPTOR independent companion of MTOR complex 2): S21 up
- JPT1 (Jupiter microtubule associated homolog 1): S87 up
- PRP4K (pre-mRNA processing factor kinase PRP4K): S277 up
- KIF13B (kinesin family member 13B): S645 up
- PPP1R12A (protein phosphatase 1 regulatory subunit 12A): T696 up
- SSH1 (slingshot protein phosphatase 1): S937 up
- DCAF1 (DDB1 and CUL4 associated factor 1): S1000 up
- GIGYF2 (GRB10 interacting GYF protein 2): S30 up
- RSBN1 (round spermatid basic protein 1): S547 up
- RANBP2 (RAN binding protein 2): S3207 up; S781 up
- RBM15 (RNA binding motif protein 15): S674 up
- RPLP1 (ribosomal protein lateral stalk subunit P1): S104 up
- MSL2 (MSL complex subunit 2): S345 up
- EIF3A (eukaryotic translation initiation factor 3 subunit A): S882 up
- EIF3F (eukaryotic translation initiation factor 3 subunit F): S258 up
- ANKZF1 (ankyrin repeat and zinc finger peptidyl tRNA hydrolase 1): S361 up
- NPM1 (nucleophosmin 1): T199 up
- ANAPC1 (anaphase promoting complex subunit 1): S688 up
- RBM20 (RNA binding motif protein 20): S679 up
- HUWE1 (HECT, UBA and WWE domain containing E3 ubiquitin protein ligase 1): S1084 up
- ABCC1 (ATP binding cassette subfamily C member 1 (ABCC1 blood group)): S930 up
- MEIS1 (Meis homeobox 1): S196 up
- JPT2 (Jupiter microtubule associated homolog 2): S173 up
- GON4L (gon-4 like): S1255 up
- PATJ (PATJ crumbs cell polarity complex component): T335 up
- RBM26 (RNA binding motif protein 26): S127 up
- SH3GL1 (SH3 domain containing GRB2 like 1, endophilin A2): S288 up
- RIPOR1 (RHO family interacting cell polarization regulator 1): S401 up
- RSL1D1 (ribosomal L1 domain containing 1): S361 up
- MCM7 (minichromosome maintenance complex component 7): S365 up
- IGF2R (insulin like growth factor 2 receptor): S2484 up
- STIM1 (stromal interaction molecule 1): S608 up
- YTHDC1 (YTH N6-methyladenosine RNA binding protein C1): S424 up
- VASP (vasodilator stimulated phosphoprotein): S239 up
- RNF20 (ring finger protein 20): S138 up
- WASL (WASP like actin nucleation promoting factor): S430 up
- CDYL (chromodomain Y like): S149 up
- FKBP15 (FKBP prolyl isomerase family member 15): S311 up
- MAP1B (microtubule associated protein 1B): S1653 up
- UBAP2 (ubiquitin associated protein 2): S473 up
- GEMIN7 (gem nuclear organelle associated protein 7): T3 up
- PPIG (peptidylprolyl isomerase G): S687 up
- DPYSL3 (dihydropyrimidinase like 3): T509 up
- PCYT1A (phosphate cytidylyltransferase 1A, choline): S315 up
- NOC2L (NOC2 like nucleolar associated transcriptional repressor): S56 up
- PTGES3 (prostaglandin E synthase 3): S113 up
- SEPTIN9 (septin 9): S85 up
- MYO9B (myosin IXB): S1354 up
- CDK17 (cyclin dependent kinase 17): S180 up
- FDX1 (ferredoxin 1): S63 up
- PDS5B (PDS5 cohesin associated factor B): S1166 up
- CARMIL2 (capping protein regulator and myosin 1 linker 2): S1381 up
- SPAG1 (sperm associated antigen 1): S423 up
- SPTBN1 (spectrin beta, non-erythrocytic 1): S2102 up
- ITGB4 (integrin subunit beta 4): S1474 up
- PACSIN3 (protein kinase C and casein kinase substrate in neurons 3): S354 up
- PHACTR2 (phosphatase and actin regulator 2): S560 up
- RBM12B (RNA binding motif protein 12B): S575 up
- FOXN3 (forkhead box N3): S448 up
- CCDC86 (coiled-coil domain containing 86): S47 up
- NCAPH (non-SMC condensin I complex subunit H): S81 up
- SLC4A1AP (solute carrier family 4 member 1 adaptor protein): S82 up
- ZC3H18 (zinc finger CCCH-type containing 18): S868 up
- LUC7L2 (LUC7 like 2, pre-mRNA splicing factor): S347 up
- CDC42EP3 (CDC42 effector protein 3): S108 up; S144 up
- DOCK7 (dedicator of cytokinesis 7): S2129 up
- SMARCA4 (SWI/SNF related BAF chromatin remodeling complex subunit ATPase 4): S1417 up
- ZYX (zyxin): S267 up
- SELENON (selenoprotein N): S13 up
- IRF2BP1 (interferon regulatory factor 2 binding protein 1): S453 up
- HNRNPU (heterogeneous nuclear ribonucleoprotein U): S4 up

Proteins with sites that go down (81):
- ABI1 (abl interactor 1): S225 down
- ACIN1 (apoptotic chromatin condensation inducer 1): S825 down
- AFDN (afadin, adherens junction formation factor): S1107 down
- AFF1 (ALF transcription elongation factor 1): S588 down
- ANK3 (ankyrin 3): S1459 down
- ANLN (anillin, actin binding protein): S518 down
- ATXN1L (ataxin 1 like): S615 down
- BABAM1 (BRISC and BRCA1 A complex member 1): S29 down
- BCLAF1 (BCL2 associated transcription factor 1): S648 down; S496 down
- BIN1 (bridging integrator 1): S296 down
- BUB3 (BUB3 mitotic checkpoint protein): S325 down
- CAAP1 (caspase activity and apoptosis inhibitor 1): S312 down
- CCNL1 (cyclin L1): S374 down
- CCNT2 (cyclin T2): S480 down
- CDC42EP4 (CDC42 effector protein 4): S292 down
- CEP128 (centrosomal protein 128): S1008 down
- CEP170 (centrosomal protein 170): S838 down
- CFL1 (cofilin 1): S3 down
- DLG5 (discs large MAGUK scaffold protein 5): S1021 down
- DPYSL2 (dihydropyrimidinase like 2): S522 down
- DSN1 (DSN1 component of MIS12 kinetochore complex): S58 down
- DTD1 (D-aminoacyl-tRNA deacylase 1): S197 down
- EIF2A (eukaryotic translation initiation factor 2A): S506 down
- EIF5B (eukaryotic translation initiation factor 5B): S113 down
- ERBB2 (erb-b2 receptor tyrosine kinase 2): T1166 down
- ERRFI1 (ERBB receptor feedback inhibitor 1): S369 down
- FOXK1 (forkhead box K1): S101 down
- GSK3A (glycogen synthase kinase 3 alpha): Y279 down
- HSP90AB1 (heat shock protein 90 alpha family class B member 1): S255 down
- HSPB1 (heat shock protein family B (small) member 1): S78 down
- ILF3 (interleukin enhancer binding factor 3): S382 down
- IRS1 (insulin receptor substrate 1): S1101 down
- IRS2 (insulin receptor substrate 2): S365 down
- ITPKB (inositol-trisphosphate 3-kinase B): S269 down
- JCAD (junctional cadherin 5 associated): S885 down
- KIF4A (kinesin family member 4A): S394 down
- KLC1 (kinesin light chain 1): S561 down
- KLC2 (kinesin light chain 2): S610 down
- LARP1 (La ribonucleoprotein 1, translational regulator): S521 down
- LMNA (lamin A/C): S22 down
- LMO7 (LIM domain 7): S300 down
- LRRFIP1 (LRR binding FLII interacting protein 1): S120 down
- MACF1 (microtubule actin crosslinking factor 1): S4496 down
- MAP7 (microtubule associated protein 7): S202 down
- MISP (mitotic spindle positioning): S78 down
- MRE11 (MRE11 double strand break repair nuclease): S688 down; S689 down
- MSL1 (MSL complex subunit 1): S126 down
- NCAPH2 (non-SMC condensin II complex subunit H2): S284 down
- NDRG1 (N-myc downstream regulated 1): S330 down
- NECTIN2 (nectin cell adhesion molecule 2): T459 down
- NSFL1C (NSFL1 cofactor): S140 down
- NUMB (NUMB endocytic adaptor protein): S295 down
- NUMBL (NUMB like endocytic adaptor protein): S324 down
- NUP107 (nucleoporin 107): S86 down
- NUP160 (nucleoporin 160): S1157 down
- OSBPL11 (oxysterol binding protein like 11): S181 down
- PACS2 (phosphofurin acidic cluster sorting protein 2): S453 down
- PARD3 (par-3 family cell polarity regulator): S174 down
- PARN (poly(A)-specific ribonuclease): S163 down
- PCYT1B (phosphate cytidylyltransferase 1B, choline): S315 down
- PGAM1 (phosphoglycerate mutase 1): S118 down
- PHLDB1 (pleckstrin homology like domain family B member 1): S461 down
- PHLDB2 (pleckstrin homology like domain family B member 2): S204 down
- PI4KB (phosphatidylinositol 4-kinase beta): S294 down
- PKP3 (plakophilin 3): S314 down; S238 down
- POLA2 (DNA polymerase alpha 2, accessory subunit): T130 down
- POLR2A (RNA polymerase II subunit A): S1864 down
- PRRC2A (proline rich coiled-coil 2A): S456 down
- PTPN13 (protein tyrosine phosphatase non-receptor type 13): S1033 down
- SENP6 (SUMO specific peptidase 6): S221 down
- SETD2 (SET domain containing 2, histone lysine methyltransferase): S532 down
- SF3B1 (splicing factor 3b subunit 1): T235 down
- SMG7 (SMG7 nonsense mediated mRNA decay factor): S781 down
- STK10 (serine/threonine kinase 10): S454 down
- SYNPO (synaptopodin): S754 down
- THRAP3 (thyroid hormone receptor associated protein 3): S408 down
- TNIP1 (TNFAIP3 interacting protein 1): S442 down
- TOR1AIP1 (torsin 1A interacting protein 1): T220 down
- TRIM56 (tripartite motif containing 56): T418 down
- UBAP2L (ubiquitin associated protein 2 like): S467 down
- USP20 (ubiquitin specific peptidase 20): S134 down; S413 down

Proteins with sites that go both ways (12):
- AHNAK (AHNAK nucleoprotein): S5763 down; S5332 down; S115 up; S5752 down; S3220 up
- CD2AP (CD2 associated protein): S510 up; S458 down
- DNTTIP2 (deoxynucleotidyltransferase terminal interacting protein 2): S381 up; T61 down
- EEF2 (eukaryotic translation elongation factor 2): T57 up; S502 down
- HMGA1 (high mobility group AT-hook 1): S44 up; T53 down
- LMNB1 (lamin B1): S23 up; S391 down
- MARCKSL1 (MARCKS like 1): S93 down; S36 up
- MICAL3 (microtubule associated monooxygenase, calponin and LIM domain containing 3): S1649 down; S1310 up
- SRRM1 (serine and arginine repetitive matrix 1): S450 up; S638 down; S653 down; S874 down
- SRRM2 (serine/arginine repetitive matrix 2): S908 up; T903 up; S2449 up; S876 down; S440 up; S924 down
- SRSF11 (serine and arginine rich splicing factor 11): S449 up; S483 down
- VIM (vimentin): S420 up; S412 down

Signature: PONATINIB
